Organism: Rattus norvegicus
Source: Enrichr library DrugMatrix
Set type: genes differentially expressed in rat or human cells and tissues after a compound
Resource: https://ntp.niehs.nih.gov/drugmatrix/

Up-regulated or higher (296):
Sec22b, Prdx1, Hsd17b6, Ldhal1, Washc3, Eif2s1, Rpl32, Nlgn2, Ca3, Klkb1, Slc2a2, Tm9sf4, Snrnp25, Yrdc, Chpt1, Txnip, LOC366772, Ftcd, Rpl35a, Stard7, Slc25a3, Cnn3, Apcs, Spp2, Cyp1a2,
Tspan12, Immt, Aldh6a1, Ahcy, CES5, Mrps23, Cycs, Lamp1, Zfand6, Dcn, Dnajb9, Nrbp2, Wbp2, Sub1, Stradb, Smad5, Rpl18, Slc25a30, Hacl1, Emc3, Comt, Rpsa, Tbca, Retreg1, Sdf4,
Apoa1, Churc1, Nifk, Rps15, Bri3, Usp33, Rps20, Itm2c, Rpl23, Mst1, Lamtor2, Pccb, Cdo1, Fh, Pnpla2, Snx5, Hadhb, Tmed2, Ubl3, Marchf6, Igfbp2, Mpc1, Lurap1l, Smpd1, Gdf15,
Ece1, Ptpn21, Rida, Hmox1, Serp1, Cstb, Myo1b, Aldh3a2, Urod, Gne, Prkd3, Ugp2, Fahd2a, Rps11, Rheb, Rps17, Cd302, Nme2, Jade1, Ccl22, Ssr2, Ldha, Myd88, Hmgn1, Ciapin1,
Mrps35, Itpa, Tp53i13, Psmd6, Hsd17b2, Ibsp, Timm8a1, Aspg, Lrp11, Pts, Kdelr2, Plau, Serpina10, Rps8, Yipf5, Sec23b, Plrg1, Ang, RGD1561181, Adora3, Uox, Nipsnap3a, Eif4a1, Tmem256, Rps3a,
Uqcrc2, Gdi2, Nsun2, Slc38a4, C2, Vdac2, Lrpprc, Pcsk6, Pon2, A2m, Mrpl32, Ssr3, Fgb, Gys2, Cyp3a23-3a1, Rbp1, Commd8, Asgr1, Fmo5, Ankrd13c, Tacr1, C1qbp, Abhd2, Pdlim1, Slc37a4,
Mtss1, Ivns1abp, Zeb1, Arf4, Cltc, Dsp, Rps10, Ctsl, Fmo3, Timm10, Sar1b, Mtarc1, Sdcbp, Galnt2, Ndufa5, Capn15, Gsta2, Cxcl1, Pmvk, Ndufb8, Minpp1, Ttc1, Pcolce, Rbis, Pabir1,
Orm1, Thada, Tmem50a, Itih4, Grpel1, Rraga, Stat3, Pkp2, Manf, Vps29, Stt3b, Rps7-ps20, Slc38a3, Psma6, Rbm39, Itih3, Gch1, Ppp2r5e, Rack1, Vegfa, Mgst1, C4bpb, Mat1a, Mrps31, Tgoln2,
Hdip1, Fabp7, Timm23, Glod5, Ube2b, Sec11a, Cbfb, Hprt1, F10, Arg1, Sorbs1, Rps19, Sod2, Tmed9, Ppp3r1, Hspa8, Tmem38b, Eif5, Srd5a2, Pxmp2, Tfam, Icam1, Pck1, Hadh, LOC679725,
Mrpl43, Scp2, Selenof, Prdx4, Rps6, Psmb4, Hmga2, Tpt1, Glul, Pgcka1, Trir, Baz1b, Vrk3, Popdc2, Cdv3l1, Pecr, Mrps30, Ppp2ca, Vps51, Gda, Cp, Sert1, Slc40a1, Cdh17, Ephx2,
C13h1orf115, Dnaja2, Agt, Pum3, Trappc13, Smim26, Cdc42, Atp6ap2, Tuba1b, Urah, Decr1, Adh1c, Ndufs2, Atp6v1f, Mrpl17, Havcr1, Ugdh, Farsb, Pgam1, Tmem14c, Nherf1, Eif2s2, Auh, Cyb5a, F5,
Etf1, Serpina3n, Cyp3a9, Akr1c14, Ninj1, Cpt1a, C3, Eef1b2, Acox1, Akap4, Sephs2, Rpl39, Adhfe1, Ppif, Cdc50a, Sds, Lypla2, Gnpnat1, Hspe1, Tm4sf4, Jtb

Down-regulated or lower (304):
Aadac, Abat, Abcc6, Abhd14b, Acaa2, Acadl, Acadm, Acads, Acly, Acox2, Acp2, Acsl1, Acsl3, Acsl4, Acss2, Adi1, Adipor2, Adtrp, Agpat2, Akr1a1, Akr1d1, Akr7a3, Alb, Amacr, Amfr,
Aox1, Apoa2, Apoa5, Apoe, Arap1, Arhgef19, As3mt, Tat, Atp5f1c, Atp5mc3, Atp5mf, Atp6v0b, Avpr1a, Azgp1, Baat, Bckdhb, Bmal1, Btf3, Btg2, C1h11orf58, C1qa, C1qc, Carhsp1, Cbs, Ccl6,
Cd14, Cdip1, Cela1, Ces1c, Ces1e, Chka, Clp1, Clpx, Cmbl, Cops9, Copz1, Cox5a, Cox7b, Cpb2, Creg1, Crem, Crot, Csad, Csrp1, Ctdsp1, Cth, Cxcl12, Cxcl9, Cyp2a2, Cyp2c11,
Cyp2c22, Cyp2c6, Cyp2e1, Cyp2f4, Cyp4f6, Cyp7a1, Dcaf4, Dcxr, Ddc, Dennd2b, Dgat2, Dhrs3, Dhtkd1, Dio1, Dnase1l3, Dpp4, Dram2, Dus1l, Ebp, Echdc2, Eci3, Eef2, Ehhadh, Ei24, Enpep,
Enpp3, Ephx1, Esd, Etfb, Fabp1, Fads1, Fads2, Fahd1, Farp2, Fasn, Fbxw5, Fdft1, Fetub, Fth1, G0s2, G6pc1, Gamt, Gbe1, Gc, Gck, Gckr, Gjb1, Gls2, Gnmt, Grhpr,
Gstm1, Gsta3, Gstt3, Gucy1b2, Haao, Hal, Hao2, Helz2, Hmgcs1, Hnrnpm, Hp, Hpn, Hrg, HSD3B, Ier2, Igfbp3, Inhbe, Insig2, Isca2, Ivd, Jun, Kctd6, Kdm5b, Khk, Pnp, Kmo,
Kynu, Lage3, Lamp2, Litaf, LOC100910973, LOC120101643, Lrp1, Ltap1, Macrod1, Mal2, Maob, Map2k5, Mcee, Mif, Mpp1, Mrpl15, Mrps16, Msmo1, Mtarc2, Mvd, Napa, Naxd, Naxe, Ncln, Ndufb10,
Ndufb11, Nfe2l2, Nipsnap1, Nit1, Nit2, Nnt, Nomo1, Notch2, Npc2, Nr1h3, Nr1h4, Nrep, Nsdhl, Nt5e, Nubp1, Optn, Osgin1, Otc, P4hb, Pah, Pbld1, Pdia3, Pdrg1, Pemt, Pgk1,
Pgrmc1, Pgrmc2, Phlda3, Pigr, Pkdcc, Pklr, Plbd2, Pnrc1, Pon1, Ppdpf, Ppp1r3c, Ppp4r3a, Prelid1, Prkci, Prodh2, Prph, Psmb10, Psmb3, Psmb9, Psme1, Psme2, Psme4, Psmg1, Ptcd3, Ptpa,
R3hdm2, Rab38, Rab5if, Rarres2, Rbbp7, Rbm8a, Rcbtb2, Reep6, Retsat, RGD1309362, RGD1565157, Rnase4, Rnf130, Rnf139, Rpl10, Rpl10a, Rpl6, S100a16, Samm50, Sdf2l1, Sdhb, Selenbp1, Selenop, Serpina11, Serpina3c,
Serpina3m, Serpind1, Serping1, Sigmar1, Slc10a1, Slc22a1, Slc22a18, Slc25a25, Slc34a2, Slc38a2, Slco2b1, Smim14, Snrpel1, Snw1, Sparc, Sptbn1, Sqor, Ssx2ip, St3gal6, Stac3, Stard10, Stbd1, Stmn1, Stmp1, Sult1a1,
Sult1e1, Sult2a1, Sumo3, Taldo1, Tcea3, Tent2, Tln1, Tmem150a, Tmem176a, Tmpo, Tram1, Trap1, Tsc22d1, Tsku, Tst, Tubb4b, Txn1, Ube2l6, Ugt2b15, Uqcrh, Use1, Uso1, Usp3, Vkorc1, Vtn,
Wfdc2, Zfp36l1, Znrf1

Set: Zomepirac-11 mg/kg in Saline-Rat-Liver-5d
